# GTP-14564

Organism: Homo sapiens
Source: Enrichr library LINCS L1000 Chem Pert Consensus Sigs
Set type: genes differentially expressed after treatment with a drug or compound
Resource: https://maayanlab.cloud/sigcom-lincs/#/Download

Up-regulated or higher (245):
ABCA8, ABCC5, ABHD4, ACSM3, ADA, ADM, ADRA2A, AGR2, AGTR1, AKAP7, AKR1B10, ALDH1A1, ALDH1A2, ALDH1A3, ALDH3A1, ANXA1, ANXA6, AQP3, ATF3, BAALC, BASP1, BAZ2B, BCL3, BDH2, BID,
BLNK, CA11, CA12, CAPRIN1, CASP10, CASP2, CD34, CD38, CD74, CD99, CDKN1C, CENPE, CFB, CHGB, CHMP4A, CHN2, CLCA2, CLCA4, CLU, COG2, CPB1, CRABP2, CRCT1, CSGALNACT1, CST3,
CST7, CSTA, CXCL1, CXCL12, CXCL14, CXCL6, CYBA, CYBRD1, CYP1B1, CYTL1, DDAH2, DEFB1, DHRS3, DLST, DMPK, DNAJC12, DNTT, DRC9, DUSP2, EAF2, EAPP, ECM1, EDN3, EFHD2, EIF2S3,
ELK3, EML2, ESR1, ETNK1, FCGRT, FZD2, FZD7, GALNT12, GALNT14, GALNT7, GAS1, GATM, GBP2, GLCE, GNAI1, GNAS, GRB7, GRIA2, GSTA1, GSTP1, HBB, HDDC2, HEATR1, HNRNPA0, HNRNPL,
HOXB2, HOXC10, HOXC6, IFI35, IFITM1, IGFBP6, IKZF1, IRF1, IRF2, JAM3, KCNJ16, KLRK1, KRT13, KRT17, KRT6A, KRT6B, LAMP5, LDHB, LGALS1, LIMA1, LMO2, LPAR1, LRP2, LSP1, LTF,
LYPD3, MAP7, MAPK10, MBOAT7, MCOLN1, MEIS1, MEOX2, MN1, MSMB, MXRA8, MYL6B, NCKAP1L, NDN, NEFH, NFE2L2, NINL, NKX2-2, NLRP2, NMI, NOVA1, NPY, NPY1R, NR0B1, NR1H3, NTRK2,
NTS, OLFML2A, PBX2, PCNA, PDZK1IP1, PENK, PGD, PI3, PLCB1, PLTP, PPBP, PRAME, PRKACB, PRKD2, PROM1, QDPR, QTMAN, RAB13, RARRES1, RCAN1, RGL1, RGS5, RHCG, RHOB, RHOH,
RNF141, RRP8, RXYLT1, S100A7, S100A8, S100A9, S100P, SERPINB2, SERPINB3, SERPINB6, SERTAD3, SLAMF7, SLC16A4, SLC22A4, SLC22A5, SLC2A5, SLC44A4, SLC7A8, SMAD3, SMC1A, SNAP25, SPARCL1, SPOCK1, SPRR1A, SPRR1B,
SPRR2B, SPRR3, SRC, SSBP2, SSBP3, STAT6, STEAP1, STK32B, SYT1, TAF15, TALDO1, TBC1D9, TCEAL9, TCF4, TCFL5, TESMIN, THBS4, TIPARP, TLE5, TLN1, TM4SF1, TMPRSS11D, TNFAIP6, TNFRSF1A, TNFSF10,
TNXB, TPBG, TPD52L1, TPM2, TRIM16, TSPAN1, TSPAN7, TXNDC9, UBE2E1, UBE2J1, UPK1B, UQCRQ, UTP14A, VAT1, VCAM1, WNT5A, YPEL5, ZDHHC11, ZNF264, ZSCAN31

Down-regulated or lower (244):
RAP2A, NEDD4L, APOB, CYFIP2, TNFRSF10B, PODXL, ZNF589, TMT1A, MYO1B, SPOCK2, STUB1, ARL6IP1, CHI3L1, NKX2-1, ANXA3, DSP, SLC6A14, IL7R, S100A2, SRD5A1, MICAL2, ACSL1, TNNC1, RBPJ, HNRNPA3,
IL13RA2, SCAF4, KIF14, HACD3, USP9Y, SFTPA2, WIPF2, COL11A1, C4BPA, LEF1, PGK1, PRPS2, KPNA2, BTG3, ADH1B, PSIP1, EPCAM, FHOD3, CNOT7, PAQR3, SPINK1, SMCO4, PON3, ODC1, CYP4B1,
DHRS2, TFRC, ORM1, DDX3Y, KDM5D, CLDN3, NSG1, APOA2, ASGR2, CD46, WWC3, ALDOA, PRR16, HPRT1, HLA-DQA1, SNCA, HOMER1, TMEM158, MAMLD1, KRT8, SERPINA1, CYP51A1, SPINT2, EMP2, PFN2,
DCXR, CCDC86, STC1, USP13, CPB2, CXADR, AGPAT5, GLDC, PLA2G15, CP, SHCBP1, FOLR1, SLC7A1, OGFRL1, HSPA4L, SCML1, VEGFA, PRRC2C, ABHD11, PTX3, UFM1, PBX3, TENM4, CYB5R3, APOA1,
SLC19A2, DHCR24, SFTPD, SLC20A1, RTN3, CDH1, SCRIB, PHLDA2, AKAP1, ACOT9, SNX7, SAC3D1, SEMA3C, ZNF331, NFATC3, SERPIND1, ACTN1, MYBL1, FBP1, SGCE, RNASE6, MAP1B, NARF, PTDSS1, TGFBR2,
ZC2HC1A, SLC34A2, ARL4A, KIF1A, IFI44L, JPT1, IGFBP1, CERK, CRP, GGCT, CLDN5, DDAH1, GPM6B, SORL1, ALB, YWHAZ, ENC1, SULT1C2, PUF60, SARAF, EIF1AY, DPYSL4, C4BPB, DCBLD2, PMEL,
NAA50, COL8A1, FCF1, WASL, KLF11, APOC3, PLOD2, TSPAN4, RUBCNL, DOCK4, SMYD2, GNPTAB, PKIA, SRSF6, CLEC7A, LAPTM4B, SERPINE1, CD55, TOB1, PLLP, NAV2, FABP1, DHDDS, ADGRF5, HAL,
DPYSL2, ITGA3, DACT1, FOXG1, PHLDA1, TMEM255A, POSTN, GCH1, AFP, AHSG, PPP2R5E, CCNI, NUDT15, EDNRB, TCEAL2, AREG, SERINC5, PID1, PAPSS2, CD52, PELI1, PEG10, TBL1X, ANOS1, RPS4Y1,
ENO2, RBM47, PPT1, IFRD2, NEBL, F2RL1, NUAK1, SAA4, HP, CUTA, SUMO3, SRPX, ENO1, HSD17B2, ELF5, APOH, SLC25A32, SMS, AVL9, LCK, AMBP, CCL20, GOLGA8A, SCNN1A, ZBTB16,
SOAT1, MAOA, SRPRA, ATG3, UBQLN2, NR2F6, COL4A3, USP7, PLXNA1, PTPRG, FGG, DCLRE1C, MATN2, CELF2, SPHK1, LSM5, CXCL9, UCHL3, SERPINA7
